Organism: Homo sapiens
Source: KEA3, L1000FWD kinase drug targets library
Content: genes that change under drugs that target the kinase (L1000)

Genes (494):
ABAT, ABCC3, ABCG1, ABHD5, ABLIM1, ACKR3, ACSL3, ACTA2, ACTG2, ACVR1B, ADAM10, ADAM28, ADD3, ADO, AEBP1, AGR2, AHNAK2, ALDH6A1, ALDOA, ANO1, APOC2, APOD, APOH, ARL2, ARL4C,
ARPP19, ARSL, ATF3, ATP2B4, AUH, AUTS2, AZGP1, B3GNT2, BEX1, BHLHE40, BLNK, BMP2, BMP4, BNIP3, BTG2, C1S, CA12, CACNA1D, CADM1, CAPG, CASD1, CASP7, CCN2, CCNA1, CD200,
CD36, CD52, CD69, CDC42, CDCA4, CDH1, CDH11, CDH2, CDK19, CDKN1A, CDKN1B, CDKN2A, CDKN2C, CEACAM6, CEBPD, CEP70, CFB, CHMP6, CKB, CLCA2, CLDN1, CLU, CNN3, CNOT4, COL11A1,
COL1A1, COL1A2, COL3A1, COL4A1, COL4A2, COL5A1, COL6A3, COLEC12, CPA3, CPD, CRABP2, CRYBG3, CSGALNACT1, CSTB, CTDSP2, CTSB, CXCL10, CXCL11, CXCL14, CXCL2, CXCL8, CYB5A, CYCS, CYTIP, CYTL1,
DCN, DCTN3, DCXR, DDX21, DDX3Y, DEFB4A, DHRS3, DHRS9, DKC1, DKK1, DKK3, DLK1, DNAJB1, DNAJC12, DNAJC9, DPT, DSG3, DSP, DUSP3, DUSP5, ECI2, EFEMP1, EFNA1, EFNB2, EGR1,
EGR2, EIF5A, ELK3, ELOVL5, EMP2, EMP3, ENPP2, EPHA4, EREG, ESR1, ETV1, EVI2B, F2RL1, FABP1, FAM114A1, FAM50A, FASN, FBLN1, FBN1, FBXL12, FBXW7, FCGBP, FEN1, FGA, FGB,
FGFR4, FGG, FHL1, FLNA, FOSB, FOSL1, FOXG1, FSTL1, FUCA1, FXYD3, GADD45A, GADD45B, GALC, GALNT1, GALNT6, GATM, GEM, GJB3, GLA, GNG11, GNPDA1, GPC3, GPM6A, GPNMB, GPR137B,
GPRC5A, GREM1, GSDME, GSE1, GSTA1, GSTM3, GTF2E2, H1-0, H2AC25, H4C3, HACD2, HBB, HBEGF, HDAC9, HERC6, HES1, HEY1, HK2, HLA-DQB1, HMG20B, HMMR, HOPX, HRH1, HS3ST2, HSPA1A,
HSPA2, HSPA6, IER2, IER3, IER5, IFI27, IFI44, IFI44L, IFI6, IFIT1, IFIT3, IFITM1, IFT57, IGF1, IGFBP1, IGFBP3, IGFBP4, IGFBP5, IGFBP7, IGHM, IGHMBP2, IL1RN, IL36G, IL6ST, INPP4B,
IRAK1, ISG15, ISG20, ITGB1BP1, ITPR2, JAM3, JCHAIN, JUN, KCNN4, KCTD5, KIF20A, KLF2, KLF4, KLF6, KLF9, KLHL21, KLK10, KLK7, KRT16, KRT17, KRT20, KRT23, KRT6A, KRT6B, L1CAM,
LAMA4, LAMB1, LAMB3, LAMC1, LAMC2, LAPTM5, LEF1, LEFTY1, LGALS1, LGR4, LGR5, LIMCH1, LOX, LPIN1, LPL, LXN, MAD1L1, MAFB, MAGED1, MAOA, MAP7, MATN2, MCOLN1, MED17, MEIS1,
MGP, MICALL1, MMP10, MMP11, MMP7, MMP9, MPPED2, MPZL2, MS4A4A, MSLN, MSX2, MTSS1, MUC1, MUC5B, MX1, MYL9, MYLK, NAP1L3, NCF2, NDUFS8, NEAT1, NEBL, NEDD9, NELL2, NEU1,
NFIB, NID1, NID2, NNMT, NOAZFP, NOLC1, NPTX2, NPTXR, NRCAM, NRIP1, NSDHL, NSF, NUP85, NUPR1, OAS1, OAS2, OAS3, OASL, OAT, ODC1, OLFM4, OSBPL3, OSR2, P3H2, PADI2,
PAK1, PAX8, PCCB, PCOLCE, PDE10A, PDGFD, PEA15, PEG10, PENK, PFKP, PGAM1, PHLDA1, PHLPP1, PI3, PIGB, PIGK, PIN1, PLAU, PLCB1, PLCB4, PLEK2, PLK2, PLP1, PLPP1, PLPPR1,
PMAIP1, PNN, PNRC1, PON2, PON3, POSTN, PPARD, PPIF, PPL, PPP1R15A, PRKCA, PRKCQ, PRKD1, PRODH, PRPF4, PRSS23, PSD3, PTCH1, PTGS1, PTPRN2, PTRH2, PXDN, RASA1, RBPMS, RFTN1,
RGS2, RHCG, RHOB, RHOBTB3, RND3, RPS4Y1, RRAGD, RRM2, RRP12, RRS1, RSAD2, RSL1D1, RTN1, RUBCNL, S100A2, S100B, S100P, SACS, SALL2, SCD, SCEL, SCN3A, SCNN1A, SCRG1, SDC2,
SEL1L3, SERPINB1, SERPINB13, SERPINB2, SERPINB3, SERPINB4, SERPINB5, SFN, SGCE, SKIC8, SLC1A1, SLC26A2, SLC27A2, SLC39A4, SLC4A4, SLC6A14, SNX10, SOBP, SOCS2, SORL1, SOX10, SOX9, SPA17, SPAG4, SPARC,
SPDEF, SPINK1, SPP1, SPRR1A, SPRR1B, SPRR2B, SPRR3, SPTBN1, SRGN, SRSF7, SS18L1, STEAP1, STK32B, STOM, STX3, SYBU, TACSTD2, TAF1D, TAGLN, TBL1XR1, TCF4, TFF3, TFPI, TGFA, TGFBI,
TGFBR3, THY1, TIMP3, TM9SF3, TMEM135, TMSB15A, TMT1A, TNS3, TOX, TOX3, TP53TG1, TPD52L2, TRIB1, TRPS1, TSPAN31, TSPAN7, TSPAN8, TUBB2A, TUG1, TUSC3, TXNDC9, UCHL1, UGDH, UGT2B28, UGT2B4,
UNC13B, UPP1, USP13, UTP3, VAV3, VSNL1, WFDC1, WFDC2, XIST, XPNPEP1, YBX1, YKT6, ZBED2, ZBTB10, ZBTB16, ZHX2, ZNF185, ZNF430, ZNF557

Set: CHEK1 CPC004 HCC515 24H:BRD-A06352508-001-02-9:10
